Set: GSE105406_2_v_3_ptcd1_mouse
Species: Mus musculus (genes given as human orthologs)
Database: Harmonizome dataset RummaGEO Gene Perturbation Signatures
Description: hngjvafxx heart wild type control vs hngjvafxx heart ptcd1 knockout cmc (RummaGEO, )
Study: GSE105406
Link: https://rummageo.com/term-search?q=GSE105406
Set type: gene perturbation
Association: gene-gene perturbation associations by differential expression of genes across RNA-seq samples from NCBI GEO
Measurement: gene expression by RNA-seq

Increased expression (11):
- DRAP1 (DR1 associated protein 1)
- FIP1L1 (factor interacting with PAPOLA and CPSF1)
- HNRNPUL1 (heterogeneous nuclear ribonucleoprotein U like 1)
- PQBP1 (polyglutamine binding protein 1)
- SCRIB (scribble planar cell polarity protein)
- SOD3 (superoxide dismutase 3)
- TCHH (trichohyalin)
- TFG (trafficking from ER to golgi regulator)
- TLL1 (tolloid like 1)
- TMSB10 (thymosin beta 10)
- YBX1 (Y-box binding protein 1)

Decreased expression (11):
- SORCS3 (sortilin related VPS10 domain containing receptor 3)
- MMP20 (matrix metallopeptidase 20)
- GRM3 (glutamate metabotropic receptor 3)
- PROM2 (prominin 2)
- FOXRED1 (FAD dependent oxidoreductase domain containing 1)
- CUZD1 (CUB and zona pellucida like domains 1)
- S1PR5 (sphingosine-1-phosphate receptor 5)
- TMEM52 (transmembrane protein 52)
- ZRANB3 (zinc finger RANBP2-type containing 3)
- CYCS (cytochrome c, somatic)
- COPS8 (COP9 signalosome subunit 8)
